# CSNK1A1.CSNK1D.CSNK1E.CSNK1G2 CPC017 A549 24H:BRD-K09638361-001-01-4:10

Organism: Homo sapiens
Source: KEA3, L1000FWD kinase drug targets library
Content: genes that change under drugs that target the kinase (L1000)

Genes (473):
ABCB6, ABCC10, ABCC4, ACKR3, ACP3, ACTN4, ADD3, ADGRG6, ADM, ADORA2B, ADRM1, AGA, AGR2, AGT, AKR1C1, AKR1C2, AKR1C3, ALDH1A1, ALDH3A1, ALDOB, ALOX5, AMFR, ANK3, ANKRD27, ANXA3,
ANXA9, AOC3, AP2B1, APOB, APOD, APOH, APOM, AQP3, ARHGDIB, ARL4A, ATF3, ATP1B1, ATP6V1A, ATP9A, AURKA, AXIN1, AXL, BAG2, BAMBI, BCAT1, BCR, BDH2, BEX4, BGN, BHLHE40,
BHLHE41, BIRC3, BMP2, BPTF, BRCC3, C3AR1, C4BPA, C5, CA12, CA2, CADM1, CALD1, CALM3, CALR, CAMK2N1, CANT1, CAV1, CAV2, CCL18, CCL2, CCL5, CCN2, CCNB1, CCR2, CCR5,
CD55, CD79A, CD8A, CDC42EP3, CDCP1, CDH11, CDK1, CDKN1C, CEBPD, CEP57, CETN3, CFH, CFI, CHI3L1, CHIC2, CHMP1B, CHPT1, CHRDL1, CIRBP, CLEC2B, CLGN, CLSTN1, CMAHP, COCH, COL11A1,
COL18A1, COL4A2, COL4A5, COL4A6, COL8A2, COX7A1, CPA3, CPS1, CRIP1, CST7, CTSD, CTSZ, CXCL13, CXCL3, CYBA, CYP4F3, DDC, DDX10, DDX17, DDX39A, DEGS1, DHRS2, DHRS3, DIAPH2, DIO1,
DLK1, DNAJB9, DPP4, DPYSL3, DTL, DUSP2, DUSP7, EFNA1, EGFR, ELF1, ELF3, EMP3, EPB41L2, EPB41L3, EPHB2, ERBB2, EREG, ERGIC3, ERLIN2, ETV1, F11R, F2RL1, FASN, FBP1, FCGBP,
FGA, FGB, FGG, FGL1, FLRT3, FMOD, FN1, FNBP1, FOSL1, FPR3, FRY, FSTL1, GADD45B, GALNT1, GARRE1, GAS7, GATM, GBE1, GLDC, GLRX, GNG11, GOLGA4, GPM6B, GPRC5B, GPX2,
GRB10, GSTA1, GSTM3, H1-10, H4C3, HBB, HBP1, HES1, HEY1, HGD, HGS, HHEX, HLA-F, HLA-G, HNMT, HOXC10, HOXC4, HOXC6, HPRT1, HSPA1A, ID1, ID2, ID3, ID4, IDI1,
IFI27, IFI44, IFI44L, IFI6, IFIT1, IGF1, IGFBP2, IGFBP4, IGFBP5, IL13RA2, IL18, ILK, IMPA2, IQGAP1, IRAK1, ISG15, ITGA3, ITGA6, ITGB4, ITGBL1, ITM2C, JUN, KCNE4, KCNJ15, KCNJ16,
KCNJ2, KIF14, KIF20A, KIF23, KLHDC2, KLHL9, KPNA2, KRT1, KRT14, KRT5, KRT6A, LAMC2, LBH, LDLR, LEFTY1, LGALS2, LHFPL2, LILRB4, LIMS1, LMBRD1, LXN, LY6E, LYZ, MAFF, MAGEA6,
MAGED1, MAP1B, MAP4, MAPT, MDK, ME2, MEIS2, MERTK, METTL5, MGAM, MGP, MICAL2, MINK1, MME, MMP9, MOAP1, MT1E, MT1F, MT1G, MT1H, MT1HL1, MT1X, MTA1, MTIF2, MTSS1,
MUC5AC, MUC5B, MX1, MXRA5, MYH10, MYH11, NBL1, NEAT1, NEDD4L, NEDD9, NET1, NETO2, NFE2L3, NFKBIB, NID2, NLRP2, NMU, NOTCH3, NQO1, NRGN, NRN1, NSDHL, NUDT4, NUP62, NXN,
OLFM4, OLFML3, OPN3, OXTR, PBXIP1, PCSK1N, PDCD4, PDE1A, PDE4B, PDGFRA, PDGFRL, PEA15, PEG10, PER1, PFKM, PFKP, PGD, PHLDA1, PIK3C2B, PLA2G7, PLAAT4, PLAGL1, PLCB4, PLK1, PLPBP,
PLS3, PON3, PPARG, PRKCH, PRKCSH, PRSS21, PTGS2, PTPN13, PTPRF, PTPRM, PTX3, PYGB, RAB25, RAB31, RAD50, RAD9A, RAP1GAP, RBP4, RCC1, RECK, REEP1, RELB, RGS10, RHOBTB1, RNASE4,
RNF128, RNF130, RNMT, ROBO1, RORA, RPS5, RRAGD, RRP12, RUBCNL, RUFY3, S100A2, S100P, SAC3D1, SATB2, SCD, SDC3, SELENBP1, SEMA3C, SEMA4C, SERPINA1, SERPINE1, SERPINF1, SFN, SGK1, SHC1,
SIK1, SLA, SLC16A1, SLC16A3, SLC16A4, SLC18A2, SLC1A1, SLC25A6, SLC2A3, SLC35A3, SLC38A2, SLC4A4, SLC5A3, SMTN, SNAP25, SORBS1, SORBS2, SOX4, SPATS2L, SPEN, SPINK1, SPOCK1, SPON1, SPRED2, SPRR1A,
SPRR1B, SQLE, SQOR, SRPRB, SST, ST3GAL5, STAT1, STC2, SYBU, TACSTD2, TAF4, TARDBP, TBC1D9B, TCN1, TFAP2A, TFDP2, TFF3, TGFB1I1, TGFBI, TGM2, THBS2, TLR4, TMED10, TMEM158, TMEM45A,
TNFRSF11B, TOB1, TOP2A, TOPBP1, TOX3, TP53, TP53TG1, TPD52L1, TPM1, TPP1, TPSAB1, TPSB2, TRAC, TRAF3, TRAM1, TRIM14, TRIM2, TSKU, TSPAN13, TSPAN6, TSPAN8, UBE2A, UBE2C, UBE3C, UBQLN2,
UBR7, UCHL1, UCP2, UGT2B15, UGT2B28, VAPA, VCAN, WEE1, WFDC2, WNT5A, WSB1, WT1, WWC3, WWTR1, XPO7, ZEB2, ZMYND8, ZNF395, ZNF586, ZNF638, ZSCAN18, ZWINT, ZYX
